# CPC004 PC3 6H-selamectin-10.0

Organism: Homo sapiens
Source: Enrichr library LINCS L1000 Chem Pert
Set type: genes differentially expressed after treatment with a drug or compound
Resource: https://clue.io/

Up-regulated or higher (47):
RFPL2 ADH5 SPPL2B ZSCAN2 SPINK2 PODXL SNAPC3 PLXNB1 RNASEH2A CDHR1 B9D2 PLXDC1 RBM15B SLC30A10 SSTR3 SPN CRTC3 DYRK1B SLC29A1 ERLIN1 CRY2 CIB2 CDH3 SNCA SRPK3
ELK1 GRID2 SLC22A1 SLC38A6 SLC35E2A AP2S1 MNAT1 BMP2K PLXNA1 SIKE1 SERPINB3 POP5 RFX1 BCL10 SRGN UBE2C RIMS2 SLC27A3 BCKDK HSD17B11 PLSCR2 ERC2

Down-regulated or lower (14):
- ADARB1 (adenosine deaminase RNA specific B1)
- ALOX5 (arachidonate 5-lipoxygenase)
- BRD3OS (BRD3 opposite strand)
- BZW1 (basic leucine zipper and W2 domains 1)
- COX7A2 (cytochrome c oxidase subunit 7A2)
- CYP2A7P1 (cytochrome P450 family 2 subfamily A member 7 pseudogene 1)
- FBXO21 (F-box protein 21)
- GPR88 (G protein-coupled receptor 88)
- IL16 (interleukin 16)
- ITGA8 (integrin subunit alpha 8)
- MCTP1 (multiple C2 and transmembrane domain containing 1)
- MTHFD2 (methylenetetrahydrofolate dehydrogenase (NADP+ dependent) 2, methenyltetrahydrofolate cyclohydrolase)
- TUBB6 (tubulin beta 6 class V)
- TXNRD1 (thioredoxin reductase 1)
